# Latrophilin-2 Cell-Surface Marker Significance GSE102973 1

Organism: Mus musculus
Source: Enrichr library RNAseq Automatic GEO Signatures Mouse
Set type: genes differentially expressed between conditions of a GEO RNA-seq study

Up-regulated or higher (250):
Tgfbr2, Sh3bp5, Mcmdc2, Tmtc1, Samhd1, Hoxa10, Arap1, Plaat3, Serpinb9b, Prss35, Iigp1, Hdac4, Plin4, Prps2, Ugcg, Tmem158, Adamts2, Enho, Msn, Atp8b4, Lifr, Tmbim1, Il2ra, Rsrp1, Mal,
Lrrc8c, Gzmg, Tax1bp1, RP23-296K6.1, Smad6, Ikbkg, Pstpip1, Lat2, Klrg1, Fbn1, Rhoj, Srebf2, Atp2b1, Kit, Gata3, Rapgef5, Fcrl6, Jam2, Bhlhe40, Rnf41, Me1, Ostf1, Mmrn2, Heph, Cd244a,
Slc25a12, Nrarp, Wdfy1, Il4ra, Pdzrn3, H2-Q4, Sft2d2, Eeig2, Trpt1, B3galnt1, Ppp3ca, Tnfrsf11b, Usp26, Snx21, Wnt5a, Akap13, Igfbp4, Atf7ip, Ncoa4, Rorb, Gabra2, Tns2, Mgat3, Prcp, Rspo3,
Ctcfl, Dstyk, Vwa5a, Mrgprf, Slc4a2, Prdx6, Fuom, Prf1, Gzmb, Nr4a2, Hdhd2, Dkk2, Thsd1, Sirt7, Sdhc, Cntd1, Tbx3, Calb1, Chst1, Tmf1, Pcdh17, Ptprc, Btc, Adgra1, Mllt3,
Dsc2, Acsl4, Ushbp1, Thbs2, Cyren, Nfkbia, Trim12c, Thsd4, Acadl, Ebpl, Shisa5, Snx18, Tagap, Dnttip1, Sh2d2a, Lbp, Kazald1, Hk2, Dock2, Wdr1, Spp1, Cebpd, Fasl, Plod2, AF529169,
Tdo2, Trps1, Tlr3, Adam8, Rp2, Tmx3, Irf7, Tpbg, Nrcam, N4bp3, Gimap5, Pla2r1, Celf2, Il15ra, Plxdc2, Parp9, Emcn, Sting1, Slamf7, C1qtnf6, Cdh5, Gpr141, Stox2, Egfl7, Tmem150a,
Tspo, Cd34, Gsr, Laptm5, Pcdh7, Sipa1l1, Ppt1, Nabp1, Nqo2, Tspan8, Chmp2b, Mterf4, Dennd2d, Plek, Des, Eng, Snx5, Il1r2, Il2rb, Klhl5, Ifitm1, Cyp4b1, G530012D18Rik, Dhcr24, Klrb1b,
Rrp7a, Tapbp, Rhof, Pappa, Impdh2-ps, Lcp1, S1pr1, Gzmc, 4930486L24Rik, Matn2, Mgst1, Gm34701, Pear1, Tcim, Gbp7, Jun, Aph1a, Tm6sf1, Tbl1xr1, Sytl2, Ikzf5, Itgb2, Qrfpr, Rcn1, Ccr2,
Rgs1, Tmsb15a, Fbln5, Ogfrl1, Gzme, Abcd4, MARC2, Atg16l2, Prr13, Coxfa4, Cxcl14, Timp1, Tmem252, Id2, Chn2, Glud1, Gzmd, Esr1, Urb1, Gm7389, Cblb, Nos3, Cd96, Tagln2, Runx3,
Arsb, Adam15, Nr2f2, Rigi, Klf4, Abcb9, Ikzf1, Aim2, Slco5a1, Ccr5, Traf1, Atp1a2, Slc25a29, Gzmf, Gzma, Nckap1l, Hacd4, Magohb, Irf8, Tshz3, Bag3, Slc49a3, AW822252, Ptn, Uqcr11

Down-regulated or lower (250):
Fads3, Rbp4, Prl3c1, Tgfb2, Pard6g, Nceh1, Cct5, Cyp11a1, Lrrfip1, Foxp4, Fbln7, Psg19, Aprt, Prelp, Prr9, Hsd17b7, Sema3e, Ippk, Guca2a, Procr, Orm2, Gng11, Apoa4, Afp, Kcnj12,
Bhlha15, Ada, Gga2, Tsr2, Ak9, Perp, Bcat1, Gipc2, Ptgds, Lrrn4cl, Itgbl1, Fam110b, Mt4, Hyal1, Aoc1l1, Tgm2, Hba-x, Hpgd, Sprr2d, Traf4, Kng2, Glipr2, AI413582, Klk7, Fam117a,
Ppfia1, Bex4, Map6, Pxdc1, Afap1, Pwwp3a, Cited2, Slco2a1, Chchd10, Ttr, P4hb, Dnajb1, Prtg, Stab1, Nmu, Ccl27a, Hexb, Kng1, Fgg, Slc38a6, Coch, Sbsn, Rimklb, Calml3, Ptafr,
Nudt11, Prl8a2, Uck2, Ccn4, Gm2a, Plekha3, Amn, Lipg, Il17rb, Aspg, Rnf11, Rnf227, Pabpc4, Sprr2h, Selenos, Nucb2, Pdpn, Nuak1, BC024978, Hephl1, Alox5, Ccl27b, Lgmn, Irs2, Slc30a3,
Tfpi, Map1b, Kmt5a, C1qtnf1, 2310030G06Rik, Slc30a10, Akr1c19, Pdgfra, En2, Rhox12, Mcm7, Psg29, Hal, Cacna1d, App, Lrrc20, Cryz, Prdm1, Siae, Sox11, Crabp2, Cit, GM10800, Schip1, Upk3b,
Mvk, Hsd3b6, Wwc1, Cmtm8, Smarca1, Crct1, Itgb4, Krt8, Htra1, Cdk18, Crip1, Plxna4, Nrgn, Ano6, Tchhl1, Sez6l, Ckb, Gml2, Smpd1, Sfrp4, Vash2, Gcat, Kash5, Csf1r, Hopx,
GM10801, Gdpd2, Cmc2, Slc23a2, Ptprf, Cryab, 5031439G07Rik, Man2a1, Adgrl2, Orm1, Cldn10, Ggta1, Vps13d, Tpbpa, Mpzl3, Papss2, Syne2, Golgb1, Ncam1, Gpc6, Ube3b, Pitx2, Prpf39, Arhgdib, Cstb,
H2ac23, Fkbp11, Paip2b, Bsg, Lhfpl2, Hbb-y, Gpc3, Orm3, Ceacam15, Cyfip2, Gnai1, Uba2, Rhox6, Sprr2g, Ehd3, Rassf8, Gucy2g, Mgat4a, Prl2c3, Sord, Abcc5, Mxd1, Dlg3, Mbp, Slc7a6,
Alox5ap, Dab2, Phldb2, Kcnn4, Fabp4, Cxxc5, Hapln3, Slc39a4, Mapk13, Cpox, Pxdn, Timm22, Plk3, Slc22a5, Dbi, Calm4, Actn1, Sprr2a2, Rnf128, Cdh3, GM10718, Mgll, Gpcpd1, Poldip2, Prnp,
Clic5, Tinagl1, Acsl3, Psap, Erv3, Spink1, Mcfd2, Pam, Pou3f2, Gins4, Cdkn1c, Atox1, Prl3d1, Psg22, Cyp26b1, Adamts5, Stk10, Rbm47, Tent5a, Ggt1, Gml, Hbb-bh1, Apex2, Mfge8, Prl7a1

Study: GSE102973
